Gene set: BRD-K73319509_-666_VCAP_6.0_h_40.0_um
Species: Homo sapiens
Database: Harmonizome dataset LINCS L1000 CMAP Signatures of Differentially Expressed Genes for Small Molecules
Set type: small molecule perturbation
Association: gene-small molecule associations by differential expression of gene following small molecule perturbation
Measurement: gene expression by L1000 assay

Increased expression (53):
1060P11.3, ACP3, AKR1C2, AQP1, AQP3, ARG2, ARHGAP29, ARMCX1, AZGP1, CALD1, CD36, CHRDL1, CLGN, CNPY3, CPE, CRABP2, DPP4, DSP, EDNRB, ELOVL5, FGF13, FGFR2, GCLC, GLRX, HMGA1,
HSPG2, INHBB, JAG1, KLK3, LPAR6, MAFF, MAN1A1, MME, MTSS1, MYOF, NELL2, NR2F2, PDK4, PLIN2, PRAME, PTPRO, RCAN2, RGCC, RND3, S100A8, SLC25A14, SLC38A2, SRGN, ST18, STEAP1,
TACSTD2, TRD, YBX3

Decreased expression (34):
ACAT1 SLC35F2 LSM7 BST2 BEX1 PIN1 THY1 MT1E GPX1 TUBB4B ARPC5L SRC UBE3B NGRN RGS13 MARCKS MRPS30 SEL1L3 SERPINB2 TBC1D4 LDLR PNMA2 ACTA2 CEACAM5 PNMA1
TFF3 BLM MT1X RPL36 CRIP1 MGLL IFI27 PLAT RALGDS
